# CPC019 PC3 24H-BRD-K10649245-10.0

Organism: Homo sapiens
Source: Enrichr library LINCS L1000 Chem Pert
Set type: genes differentially expressed after treatment with a drug or compound
Resource: https://clue.io/

Up-regulated or higher (15):
ABI2 AGRN ARHGAP19 ATF1 ATP6V0E1 CA4 CACNG4 CAPN9 CCDC144A CEP85 ESR1 FAM149B1 HNRNPH3 NOS3 NPR2

Down-regulated or lower (9):
APOC4, BZW1, CNOT4, EIF1, HEG1, IFNA2, RBM15B, TIMM17B, TSPAN4
